Organism: Homo sapiens
Source: CM4AI KOLF21J CRISPRi Gene Perturbation Atlas, Harmonizome

Up-regulated genes (215):
ACVRL1, ADAD2, ADAMTS15, ADRA1B, ALDOB, ALOXE3, ALPK2, APOH, APOL3, ASCL2, ATF2, ATIC, ATP13A2, ATP4B, BCL2A1, BCO1, BNIP5, C1orf105, C1QTNF4, C3AR1, CA6, CACNG2, CALHM3, CATSPER3, CCDC185,
CCDC42, CCDC88A, CCNL1, CCR4, CDC20B, CDH19, CEACAM6, CELSR3, CEP192, CEP55, CFAP97D1, CFI, CHIT1, CHST11, CNKSR3, CSNK2A2IP, CSRP3, CTAGE15, CTRL, CTSF, CTSL, CYFIP1, DAGLB, DCLK3, DDI1,
DEPP1, DGCR6, DLEC1, DLK2, DLL4, DNAI7, DNASE1L2, EFCAB12, EGR2, ENDOD1, ERICH4, FBH1, FGF21, FGR, FMR1NB, FOXE1, FOXI2, FPR3, GABRA5, GDF7, GIMAP4, GOLGA6D, GOLGA7B, GP2, GP5,
GPR84, GREP1, GYPE, H3C14, HASPIN, HHATL, HIGD2B, HLA-DMB, HMGCS2, HRH3, HSF2BP, IDO2, IL19, IRF8, IRGM, ITGA1, ITGA8, ITGAD, ITIH6, ITPK1, KIAA0586, KITLG, KLHL35, KRT80, KRTAP12-1,
LAMP3, LHB, LOC124901449, LRRTM4, LY6H, MAGEA4, MAP3K19, MAP3K3, MAX, MEGF10, MEIS1, MIB1, MILR1, MINDY4B, MIOS, MUC17, MYF5, MYO1G, NANOS3, NISCH, NMT2, NPAS4, NPIPA7, NPR1, ONECUT3,
OR2T8, OTX2, PADI1, PAPSS1, PCDHB15, PDCD1, PDIA2, PFKFB4, PGA5, PITX3, PIWIL1, PKD2L1, PLPP4, POM121C, PON1, POU4F1, PPP1R12B, PPP1R14C, PPP2R2B, PRM1, PRRT1B, PRRX1, PSG3, PSMA8, PTK2B,
PTPN22, RALGAPB, RBBP8NL, RERGL, RNGTT, RS1, RTN4RL1, SAMD15, SCG3, SERPINA11, SERPINC1, SERPINI2, SEZ6L, SIGLEC1, SIGLECL1, SLC22A25, SLC25A2, SLC25A41, SLC4A1, SLCO1C1, SMAP1, SMC6, SMIM3, SMLR1, SMPX,
SOWAHB, SP4, SPATA22, SPDYC, SPINK14, SPINK9, SPMIP11, SPTBN5, STK4, STX11, STXBP3, SUMO1, SYCP2, TACR2, TBX5, TCERG1, TCN1, TDRD10, TEAD1, TECRL, TENT5C, TEX11, THBS3, TMEM198, TMEM260,
TMIGD2, TNIP3, TNNI1, TPO, TRIM67, TRPM2, TRPM3, TSPAN12, TSSK4, UNC45B, YIPF4, ZBED6, ZNF475, ZNF648, ZNF831

Silenced gene: GLT8D1
